Dyclonine
Homo sapiens, Enrichr library LINCS L1000 Chem Pert Consensus Sigs

Set type: genes differentially expressed after treatment with a drug or compound
Resource: https://maayanlab.cloud/sigcom-lincs/#/Download

Up-regulated or higher (245):
ADAM10, ADCY9, ADM, ADORA2B, ALDH2, ALOX5, ANK3, AP1S2, AQP3, ARHGAP32, ARPC4, ASPH, ATF3, BCAT1, BEX1, BIN1, BNC2, BPHL, C4BPA, CAP2, CAST, CCT2, CD93, CDC42EP3, CDC45,
CEACAM7, CEP70, CES1, CLCA4, CLGN, CLIC5, CNIH4, CNN1, COQ8A, COX5A, COXFA4L2, CRNN, CTSV, CTSZ, CXADR, CYB5R2, CYC1, DCPS, DCTN3, DIO2, DIPK1A, DKK1, DMD, DNAJB1, DSP,
DYNC1I1, ECH1, ECHDC3, ECM1, EIF5A, ELF3, ELOVL5, EMP2, ENC1, ENO1, ENO2, EPS8, ETNK1, EXPH5, F2RL1, FABP3, FCN1, FGFR3, FGG, FGL2, FGR, FHL1, FLG, FOXG1, FXYD5,
FZD5, FZD6, GAL, GAS7, GCHFR, GCLC, GJA1, GNAS, GOLT1B, GPI, GPRC5A, GPX2, GSTP1, GTPBP8, HAPLN1, HBB, HIC2, HLA-F, HMOX1, HNRNPM, HSPB7, HSPB8, HSPD1, IL7R, IMPA2,
INSR, ITGAE, ITGAM, JCHAIN, KIT, KLF4, KLF6, KLHDC2, KRT1, KRT13, KRT5, LAMP3, LARP6, LCN2, LEF1, LGALS2, LOX, LRRFIP1, LSM5, LYZ, MAB21L1, MAL, MATN2, MDK, MECOM,
MFAP3L, MGMT, MLF1, MSRB2, MYC, MYH10, MYL2, MZT2A, NDUFAB1, NELL2, NETO2, NMT2, NMU, NVL, OAZ1, ODAM, OLR1, PAPSS2, PBLD, PCOLCE2, PDPK1, PDZD2, PDZRN3, PEX11A, PFKP,
PGAM1, PGLS, PI3, PIEZO1, PIN1, PITX1, PLBD1, PLEKHA5, PLEKHM1, PLOD2, PLPPR4, PLXNC1, POLR2E, PPP2R3A, PROM1, PRR16, PRRG1, PSMA7, PTX3, PUF60, RAP1B, RAPGEF2, RCAN2, REEP1, RETREG1,
RGS4, RPP38, RTN1, RTN3, S100A12, S100A7, S100A8, S100A9, SAMHD1, SCML1, SCML2, SDC1, SEC61G, SERPINA1, SFTPB, SFTPC, SH3GL3, SLC25A24, SLC47A1, SLPI, SMAD6, SMC1A, SORBS1, SOX17, SPINK5,
SPRR3, SRD5A1, STMN2, STN1, STUB1, STX1A, SYNJ1, TAGLN2, TALDO1, TAX1BP1, TECR, TES, TFAP2C, TFPI2, TFRC, THAP10, THBS1, TICAM1, TIMM8B, TIMP2, TKT, TMED3, TMEM45A, TMPRSS4, TNFRSF12A,
TNIP1, TNNC1, TPM2, TPPP3, TSKU, TUFT1, TWIST1, TXN, UAP1, UCHL1, UPP1, USP6NL, USP7, VLDLR, VPS51, WFDC2, WNT5A, ZBTB35, ZFPM2, ZNF318

Down-regulated or lower (244):
NR3C1, SLC39A6, RRAGD, AKAP12, SCD, TCIM, SLC23A2, CD9, F13A1, RAD51C, LPXN, GBP2, DSE, SELENOP, SLC27A2, IGFBP5, SGSM2, CCNG2, HSPA8, PRNP, REEP5, FOXC1, KRT23, NFATC3, FAM3C,
ISCU, WSB1, SERPING1, HMG20B, PSMB3, NRCAM, BPGM, QPCT, SIGLEC1, KYAT3, MSMB, CXCL8, ARMCX2, LGALS1, CPE, AGR2, SLC14A1, PLA2G7, CXCL2, HDC, AIM2, PCGF2, FTO, C1RL, MT1G,
CDC20, FOS, ATP8B4, NLRP2, ASCL1, TBL1X, TMEM109, EFHD1, SIRT3, S100A6, MT1H, EPHA3, RBP1, CPB1, PTPRN2, HHEX, SEC14L1, COPB2, RELB, PDE4B, MXRA5, ADARB1, RBBP8, ZSWIM8, ELL2,
IL1R1, KDM5D, FLNB, CD59, MAF, NBL1, CHD7, CNDP2, PBX3, DCLK1, RAB38, LTBP1, IFITM1, CCND2, PRR15L, BIK, PCSK1, PDGFC, TPSAB1, TM4SF1, ADAM28, TSPAN8, CRLF1, TARP, OLFML2B,
DKK3, TGFBR2, SAT1, PEG3, RFX5, TFF3, TOR1A, BCAM, SLC35D1, TOB2, GHR, IARS2, IGFBP4, MAP7, GAB2, MPO, EIF1AY, HOMER3, RARRES1, SERPINA3, PIP4K2B, CXCL12, TBC1D16, ITGB1BP1, SRPX,
LUM, SOBP, NUSAP1, ACSL3, ZDHHC6, CADM1, CREB1, WSB2, JAM3, C1S, GAS1, PTBP3, ACSL1, NOTCH2, DHCR7, CCNB1, TCN1, RASSF2, DHRS2, FAM110B, KCNJ16, MT1HL1, HACD3, CCL2, CANT1,
NTS, MGP, RHOBTB3, PITPNC1, SRSF1, FUCA1, VAT1, RTL8C, PDZK1IP1, MAMLD1, JAG1, MT1M, FAM107A, SCG2, ATP6V1C1, HLA-DMB, TNC, SATB2, COLEC12, MS4A3, HIP1, TESC, C1QTNF3, PCP4, DEFA5,
SPOCK2, SPP1, CHGB, CPA3, POLG2, YME1L1, RHOB, LASP1, ROBO1, CACNA1D, CYP1B1, ABAT, SCG5, ID1, PLAU, CXCL5, KRT19, RAP2A, YBX3, CGA, SLC6A14, FBXO21, PCDH9, GALNT3, AZGP1,
PRRC2B, SH3BGRL, VCAM1, CXCL1, ISOC1, WLS, ABCG1, TYMS, PPP3CA, KRT7, CEBPD, MMP7, ZMAT3, SLC24A3, AEBP1, CBX6, ZHX2, MAN1C1, LMO4, PPP1R16B, FNDC3B, ID3, FST, AMZ2, RASGRP3,
PCNA, LIPG, PAK1, GPR107, CDC25B, ACTN1, TPD52, TPSB2, CREB3L2, PON2, DLK1, RTN2, HTATIP2, SNAI2, HAL, DIRAS3, THAP12, ENTPD1, HSPA1A
